Organism: Homo sapiens
Source: Harmonizome dataset CMAP Signatures of Differentially Expressed Genes for Small Molecules
Set type: small molecule perturbation
Association: gene-small molecule associations by differential expression of gene following small molecule perturbation
Measurement: gene expression by microarray

Increased expression (99):
ARHGAP45, SRC, WDR48, KATNB1, CASP10, B4GALT1, BCORL1, IRF5, SLC11A2, ZNF589, TNFAIP8, DSTYK, IRF1, RNFT2, KRT86, ASTN2, PRKCI, RND2, CBX7, RIPK4, TDRD1, COQ7, PILRB, KLF2, CORT,
FADS2, BBS9, GIT2, KLHL26, MAST3, MVB12B, PARVB, ARHGEF9, INSR, PRLR, RAB11FIP5, CCDC93, ANKFY1, MIER2, PTPRA, FSTL3, GYPB, MPDZ, CNGB3, ST20, ST3GAL4, IRS2, LONP2, CYP26A1, GNG7,
WDR59, BCL11B, CHST7, FUT4, RAD51B, HMOX1, ATP2B1, COL5A1, ZER1, LOC730101, ANKZF1, NDUFB8, MOCS1, NR3C1, ARNT, RIPOR1, NREP, NR2F1, INA, TLE4, NF2, FZD7, NF1, KDM6A, FAXDC2,
PDCD2, CYP2R1, FEZ1, NHERF2, MFAP3, LMNA, PCDHB8, CDKAL1, AR, CTDP1, PCM1, UBAP1, RNF6, GLCE, PEX5, RAB33B, S100A8, CTDSPL, FHL1, HSD17B6, PRMT2, GRK2, SNN, PIK3R2

Decreased expression (98):
ACADSB ADAM15 AFAP1 ARID3A ATAD5 ATF7IP2 BLOC1S1 C11orf68 C14orf132 CAPN5 CBR3 CCP110 CLSPN COCH CPPED1 CRYL1 DENND4A DGKZ DNAJC17 DOCK1 DYNC2I1 DYSF ECH1 ENTREP1 EPHA2
EYA2 FAM53B FAM86C1P FBXO46 FRK FUT1 FUZ FZD4 GMIP GNL1 GRB7 GTPBP6 H2BC10 IP6K1 IPO8 ITGA5 KREMEN2 LINS1 LOC100287590 LRFN3 LRRC61 MBOAT2 MCOLN1 MED22 MFSD11
MOCS3 MTARC1 MUM1 MYO1E NFE2L3 NPIPB15 NPY5R ONECUT2 OTUB2 PCDHB3 PIGL PLEKHG6 PLEKHO2 PMP22 POLI PPCDC PRRG1 PXMP4 RAB17 RAD54L RANBP17 RANGRF RNF19A RPL13P5 RPUSD2
RRAS SEC61A2 SKA1 SLC12A9 SMPDL3B SOX12 SPSB1 TAOK1 TBC1D17 TCTN1 TESK2 TINF2 TSC22D4 TSPYL2 TUBA4A UGGT2 VAX2 VEGFB YIPF1 ZNF205 ZNF286A ZNF74 ZNHIT2

Set: dimenhydrinate-7431
